Silenced gene: FAM20B
Species: Homo sapiens
Database: CM4AI KOLF21J CRISPRi Gene Perturbation Atlas, Harmonizome

Up-regulated genes (216):
ABCD2, ABRA, ACSL3, ACTL10, ACYP2, ADAT3, ADI1, AGBL1, AMPD1, ARHGAP36, ATOH8, BEST2, C13orf46, C1orf185, C20orf144, C8orf74, CA3, CABP4, CACNG1, CALY, CCER1, CCL17, CCN6, CD27, CD3D,
CD5, CD80, CDHR5, CFAP157, CGB3, CLDN14, CNTN1, COL17A1, CPA3, CPB1, CRYBA1, CSAG1, CSTF3, CTXN2, CTXND1, CXCL17, DBI, DBX2, DDC, DKK2, DKK3, DLX3, DRC7, DRD4, DTHD1,
DUOX2, DYTN, EIF4E1B, EPHA5, ETV3L, EXOC1, FAM133B, FAM163A, FAM170A, FGF8, FKBP2, FOXP3, FST, G6PC2, GATB, GCM1, GNAL, GOLGA8N, GON7, GP5, GPR158, GPX3, GRIN2D, GTF2F1, GUK1,
H2AC8, H3C4, HAGHL, HBE1, HCRTR2, HHATL, HIGD2B, HKDC1, HNF1A, HOPX, HTRA4, IGSF11, IL36R, ILDR2, IMMP1L, IYD, IZUMO3, KIAA1755, LOC112694756, LRFN3, LRG1, LRTM3, LVRN, LY96, LYPLA2,
MAMSTR, MEIS1, MINDY3, MORN5, MRPS9, MS4A13, MS4A3, MS4A5, MYO18A, MYOZ2, MYPN, MYZAP, NANOS3, NEUROG2, NOP16, NPY2R, NRSN1, NTRK3, NUPR1, NXPE2, OR56B2, OR5P3, OR7C1, OTOS, PALMD,
PANX2, PCDHGA3, PCK1, PDGFD, PEPD, PHTF2, PI16, PIEZO2, PITPNM2, PKDREJ, PLEKHS1, PMP2, PNMA6F, PODN, PPA1, PRB1, PRG2, PRSS12, PRSS36, PRSS54, PSG1, PSG11, PSMA2, PTCHD3, PTH,
RAB41, RBM44, RGSL1, RNASE11, ROBO4, ROPN1B, RSPO1, RSPO3, S100A5, SAT2, SCG2, SCML4, SDHAF4, SDSL, SF3B4, SFTPC, SHLD1, SIGLEC11, SIGLEC7, SLC22A2, SLC25A20, SLC28A2, SLC39A2, SLC6A20, SMIM43,
SMYD1, SNX20, SP5, SPDYE11, SPRY2, SRMS, SRP14, SSTR2, STAT1, SYTL4, TACR2, TAGLN, TAS2R60, TBATA, TBC1D3L, TCF21, TEKT1, TEX55, TGM2, TGM4, THOC7, TLE7, TMEM115, TMEM119, TMEM258,
TMEM59L, TRPM2, TSPAN32, TTC9, TTC9B, UPB1, USP26, UTS2B, VAV1, WFDC6, WNT8B, XRCC1, YJEFN3, ZIC1, ZIC4, ZNF449
